CPC006 HT29 24H-trichostatin a-10.0
Homo sapiens, Enrichr library LINCS L1000 Chem Pert

Set type: genes differentially expressed after treatment with a drug or compound
Resource: https://clue.io/

Up-regulated or higher (259):
ABCC3, ABCD1, ABR, ACAA2, ACAT2, ACOX1, ACTN1, ACVR2B, ADCYAP1, ADH5, ADORA2B, AHCYL2, AKAP10, AKR1C2, ALDH1B1, ANGPTL2, ANKMY1, ANKRA2, ANXA2P1, ANXA2P2, AOC3, AOX1, APBA1, APBB2, APLNR,
APLP1, APOE, APOOL, ARHGAP11A, ARHGAP28, ARHGDIA, ARSD, ASCC3, ASS1, ATAD2, ATF7IP, ATP6V0A1, ATP6V0A2, ATXN2L, AVEN, B9D2, BAP1, BAX, BBX, BCL7C, BEST2, BFSP2, BHMT2, BIRC2, BRD3OS,
C11orf71, C1orf116, C2CD2L, C6orf47, CA12, CA5BP1, CACNA1D, CACYBP, CAPN10, CAPN9, CASQ2, CBLL1, CCDC144A, CCDC177, CCDC59, CCKBR, CCNA1, CCNA2, CCND2, CCNJL, CCT6A, CD3E, CD58, CDC20, CDK10,
CDK13, CDKN2A, CDO1, CDS2, CEP104, CEP68, CEP72, CFH, CHD8, CLCN7, CLEC16A, CLU, COL18A1, COL1A1, COL6A3, COPA, COPS7B, COPS8, COPZ1, CPNE6, CRH, CRISP1, CS, CSAD, CTAGE11P,
CTNNA1, CXCL5, CYP2E1, CYP39A1, DCAF11, DCAF6, DDX27, DDX52, DECR2, DHRS12, DICER1, DKK3, DLGAP2, DMTN, DNMT3L, DPM2, DPT, DSG2, DST, DSTNP2, DTX2, DYRK2, ECEL1, EDA, EDEM3,
EEF1E1, EI24, ELK1, EMG1, ENSA, EPHA3, EPN2, ERBB3, ETV2, FAM168B, FAM174C, FAM182B, FAM53C, FAS, FBXL14, FBXO24, FLT4, FN1, FOXC2, FZD9, FZR1, GADD45A, GALR2, GHR, GK,
GNAI3, GNB1, GRM1, GSC2, GSTM1, GTF2E2, GTF2H3, GUCY1B1, GUCY1B2, H2AX, H2BC4, HAB1, HIGD1B, HK2, HLA-F-AS1, HOXC5, HOXD3, HSPH1, IDH3B, IFT122, IKBKB, IL17RC, INKA2, ISG20, ITGB4,
ITGB5, ITSN2, JAG2, KAT8, KCND2, KCTD13, KDM5B, KDM6A, KIAA0753, KIT, KYAT3, LAP3, LDB1, LDLRAP1, LIG3, LST1, MAP2K2, MAP3K4, MARS1, MBNL2, MEAK7, MEIS3P1, MIA2, MPC2, MTMR7,
MXI1, NBR1, NCR3, NOTCH1, NPTN, NRXN2, NSG2, ODR4, P4HA2, PACSIN3, PAGR1, PKP3, PLPBP, PLS1, PMM2, PNP, PPIG, PPP1R3D, PRCP, PTPRF, RAB11A, RAB3GAP2, RAD50, RASL12, RELB,
RFX1, RMC1, RPAIN, RTN3, SDHAF3, SKP1, SLC17A7, SLCO5A1, SMC1A, SZRD1, TADA3, TAF1A, TAF7L, TAF9B, TAX1BP1, TCF12, TCP10L3, TEDC2, TJP1, TLL2, TMEM144, TOB2, TRIM2, UBL4A, VCAM1,
VWA7, WWC2, ZC3H7B, ZKSCAN4, ZNF586, ZNF813, ZNF816, ZNF821, ZNF91

Down-regulated or lower (241):
AASDHPPT, ABHD17A, ACTN4, ACTR5, ACVR1B, ADAM28, ADAM5, ADGRB1, ADGRE3, ADH1A, AGER, AKR1C1, AKR7A3, ALX3, AMH, AMPD1, ANKLE2, ANKRD55, ANPEP, AOPEP, AP1S1, AP3S2, APEH, APOBEC3G, ARHGAP25,
ARHGEF7, ARID3B, ARID4A, ARID4B, ARL6IP4, ASB8, ASIC2, ASMT, ASPN, ATP2A3, ATP5MG, ATXN3, AURKA, B3GALT1, B4GALT1, BAHD1, BBIP1, BBS9, BCL2L10, BCR, BECN1, BEX4, BICD2, BLCAP, BLK,
BNIP3L, BRD3, C1orf159, CABIN1, CAD, CALML4, CALY, CAMK2G, CAP2, CASKIN2, CBS, CBX3, CCL18, CCL5, CCNH, CCNT2, CCZ1, CD44, CD47, CD6, CDC123, CDC14A, CDC16, CDC42EP2, CDH19,
CDHR1, CDK5RAP3, CDKN1C, CDV3, CDX1, CENPE, CEP57, CHD3, CHKB, CHL1, CHRNA4, CLCA1, CLCNKB, CLIC3, CLPTM1, CLXN, CMKLR1, COA1, COBLL1, COL5A1, CRIM1, CROCC, CRYZ, CSPG5, CSTF2T,
CTNND1, CTRB2, CTRL, CTSE, CUL9, CYP4A11, DAXX, DCAF8, DCLK2, DDIT4, DDOST, DDX6, DEGS1, DGKA, DIPK2B, DMAC2L, DMD, DNAH17, DOK2, DPF2, DPP6, DPYSL4, DSP, DTNA, DUSP4,
EBP, EDA, EFCAB14, EHMT1, EIF1, EIF2AK1, EIF2B1, EIF4A1, ELK4, EPHA3, EPO, ERLIN1, EXOSC2, EXOSC4, EXTL3, FAM13A, FASN, FBLN2, FBXO42, FBXO9, FDFT1, FERMT2, FEV, FGFR2, FKBP1A,
FOXD2, FPGT, FXYD7, GABRA4, GABRP, GALNT7, GAP43, GAPDH, GATA1, GATA3, GFPT1, GHITM, GLUD2, GM2A, GNAS, GOLIM4, GOLPH3, GPATCH1, GPR137, GPR25, GUF1, H3C11, HAVCR1, HFE, HHEX,
HILPDA, HMG20B, HR44, HS6ST1, HSD17B11, HSPB1, IHH, INTS15, IQSEC3, JPT2, KCND3, LAGE3, LBP, MAPKAPK2, METTL4, MNAT1, MRPL19, MSH6, MYBL2, MYL9, MYO1F, NCK2, NELFB, NIPSNAP1, NOC2L,
NOS3, NRAS, NUDT21, NUP133, PCM1, POLD4, PRR15L, PSMD10, PTPRO, PUM2, RABEPK, RAC2, RAI14, RBM48, RBM6, RECK, RFX5, RIGI, RPAP1, SHB, SLC25A46, SMAD3, SMNDC1, SOX11, SPTAN1,
STAT5B, TCERG1, TDRD3, TMCO1, TMEM50A, TSPAN3, TXNL4B, UBE2L6, UBE3B, URI1, VAV3, VPS72, WNT6, ZC2HC1C, ZDHHC6, ZNF589
